Organism: Homo sapiens
Source: Harmonizome dataset Tahoe Therapeutics Tahoe 100M Perturbation Atlas
Set type: drug perturbation
Association: gene-drug perturbation associations by differential expression of gene following drug perturbation
Measurement: gene expression by RNA-seq

Increased expression (100):
- TRIO (trio Rho guanine nucleotide exchange factor)
- MYH9 (myosin heavy chain 9)
- ATP13A3 (ATPase 13A3)
- PLOD2 (procollagen-lysine,2-oxoglutarate 5-dioxygenase 2)
- ZNF841 (zinc finger protein 841)
- AKAP12 (A-kinase anchoring protein 12)
- HNRNPA2B1 (heterogeneous nuclear ribonucleoprotein A2/B1)
- NAMPT (nicotinamide phosphoribosyltransferase)
- DST (dystonin)
- ABCA1 (ATP binding cassette subfamily A member 1)
- SLC12A8 (solute carrier family 12 member 8)
- TMSB4X (thymosin beta 4 X-linked)
- FN1 (fibronectin 1)
- SMAD3 (SMAD family member 3)
- ZNF432 (zinc finger protein 432)
- B4GALT5 (beta-1,4-galactosyltransferase 5)
- HNRNPU (heterogeneous nuclear ribonucleoprotein U)
- KLF7 (KLF transcription factor 7)
- ARGLU1 (arginine and glutamate rich 1)
- CALR (calreticulin)
- FLNB (filamin B)
- PALM2AKAP2 (PALM2 and AKAP2 fusion)
- SPTBN1 (spectrin beta, non-erythrocytic 1)
- GBE1 (1,4-alpha-glucan branching enzyme 1)
- NAV2 (neuron navigator 2)
- NUP58 (nucleoporin 58)
- ANKRD10 (ankyrin repeat domain 10)
- FNDC3B (fibronectin type III domain containing 3B)
- PHACTR1 (phosphatase and actin regulator 1)
- SET (SET nuclear proto-oncogene)
- CSE1L (chromosome segregation 1 like)
- USP9X (ubiquitin specific peptidase 9 X-linked)
- SPAG9 (sperm associated antigen 9)
- SRRM2 (serine/arginine repetitive matrix 2)
- ITGB1 (integrin subunit beta 1)
- AFAP1 (actin filament associated protein 1)
- RAI14 (retinoic acid induced 14)
- ADM (adrenomedullin)
- AHNAK (AHNAK nucleoprotein)
- ADARB1 (adenosine deaminase RNA specific B1)
- HIF1A (hypoxia inducible factor 1 subunit alpha)
- PPME1 (protein phosphatase methylesterase 1)
- NCKAP1 (NCK associated protein 1)
- IGF2BP2 (insulin like growth factor 2 mRNA binding protein 2)
- ANKRD11 (ankyrin repeat domain 11)
- ENO1 (enolase 1)
- NAP1L1 (nucleosome assembly protein 1 like 1)
- MACF1 (microtubule actin crosslinking factor 1)
- ETS1 (ETS proto-oncogene 1, transcription factor)
- UBR4 (ubiquitin protein ligase E3 component n-recognin 4)
- DSCAM (DS cell adhesion molecule)
- ASPH (aspartate beta-hydroxylase)
- PRKDC (protein kinase, DNA-activated, catalytic subunit)
- SPTAN1 (spectrin alpha, non-erythrocytic 1)
- PPP1R15A (protein phosphatase 1 regulatory subunit 15A)
- ANKRD36 (ankyrin repeat domain 36)
- YEATS2 (YEATS domain containing 2)
- BZW1 (basic leucine zipper and W2 domains 1)
- FAR1 (fatty acyl-CoA reductase 1)
- DYNC1H1 (dynein cytoplasmic 1 heavy chain 1)
- AGFG1 (ArfGAP with FG repeats 1)
- WSB1 (WD repeat and SOCS box containing 1)
- PTK2 (protein tyrosine kinase 2)
- PICALM (phosphatidylinositol binding clathrin assembly protein)
- AFF1 (ALF transcription elongation factor 1)
- COL5A1 (collagen type V alpha 1 chain)
- UGCG (UDP-glucose ceramide glucosyltransferase)
- LAMC1 (laminin subunit gamma 1)
- ARFGEF2 (ARF guanine nucleotide exchange factor 2)
- NPM1 (nucleophosmin 1)
- RAD23B (RAD23 nucleotide excision repair protein B)
- PTPN1 (protein tyrosine phosphatase non-receptor type 1)
- HNRNPH1 (heterogeneous nuclear ribonucleoprotein H1)
- CEP250 (centrosomal protein 250)
- YWHAE (tyrosine 3-monooxygenase/tryptophan 5-monooxygenase activation protein epsilon)
- CANX (calnexin)
- H1-4 (H1.4 linker histone, cluster member)
- YWHAZ (tyrosine 3-monooxygenase/tryptophan 5-monooxygenase activation protein zeta)
- CAMTA1 (calmodulin binding transcription activator 1)
- ASAP1 (ArfGAP with SH3 domain, ankyrin repeat and PH domain 1)
- DDX39B (DExD-box helicase 39B)
- MMP12 (matrix metallopeptidase 12)
- CUL4B (cullin 4B)
- ZEB2 (zinc finger E-box binding homeobox 2)
- PRELID2 (PRELI domain containing 2)
- TPD52 (tumor protein D52)
- ANO6 (anoctamin 6)
- ZNF292 (zinc finger protein 292)
- HNRNPA1 (heterogeneous nuclear ribonucleoprotein A1)
- MYOF (myoferlin)
- STK4 (serine/threonine kinase 4)
- DENND5A (DENN domain containing 5A)
- RLF (RLF zinc finger)
- RAB8B (RAB8B, member RAS oncogene family)
- ABTB2 (ankyrin repeat and BTB domain containing 2)
- HMGB2 (high mobility group box 2)
- TPM3 (tropomyosin 3)
- KMT2C (lysine methyltransferase 2C)
- LIMCH1 (LIM and calponin homology domains 1)
- AKT3 (AKT serine/threonine kinase 3)

Decreased expression (100):
GAPDH, FTL, SERPINE1, FTH1, HLA-B, IGFBP3, NDRG1, MT2A, POTEF, LOC112694756, P4HB, MAP1B, CTSD, DEK, MARCKS, PFN1, PPDPF, RAB7A, MT1X, TMSB10, ACTG1, LDHA, FOSL1, VIM, HMGA1,
EGR1, ERBIN, RPS6, PDIA3, TUBB4B, TXNRD1, ZFP36L1, HSP90AA1, MYADM, RPL28, IFITM3, HLA-A, ARF4, HMGB1, LGALS3BP, F3, ATP5F1B, TAPBP, ANXA2, B2M, VDAC1, TUBA1B, TIMP2, LY6E, PFN2,
NFKBIZ, UFM1, BRD2, CYB5R3, TAGLN2, BTG1, PTPN14, NUCKS1, MAP1LC3B, LOX, ATN1, C6orf62, RPL35A, L1CAM, PEA15, ENO2, PHLDA1, CCND1, BLZF1, BSG, TOP2A, TFPI, TMBIM6, RPL21, EHD2,
SH3BGRL3, RTN4, TUBA1C, GNB4, TUBB, NPPB, RPS13, CD99, GNAS, LMAN1, PABPC1, S100A10, MDK, LDHB, S100A6, UBE2R2, TINAGL1, HSPB1, UBC, AXL, SRSF3, LGALS1, RPS19, GRN, DYNLRB1

Set: Edoxaban (tosylate monohydrate)_J82
Edoxaban (tosylate monohydrate) perturbation in J82 cell line (Tahoe Therapeutics)
